Organism: Homo sapiens
Source: Harmonizome dataset CMAP Signatures of Differentially Expressed Genes for Small Molecules
Set type: small molecule perturbation
Association: gene-small molecule associations by differential expression of gene following small molecule perturbation
Measurement: gene expression by microarray

Increased expression (99):
- ADGRG1 (adhesion G protein-coupled receptor G1)
- AEN (apoptosis enhancing nuclease)
- AGPAT2 (1-acylglycerol-3-phosphate O-acyltransferase 2)
- ARPC4 (actin related protein 2/3 complex subunit 4)
- BAZ2A (bromodomain adjacent to zinc finger domain 2A)
- BIK (BCL2 interacting killer)
- BMP7 (bone morphogenetic protein 7)
- CACTIN (cactin, spliceosome C complex subunit)
- CCHCR1 (coiled-coil alpha-helical rod protein 1)
- CFD (complement factor D)
- CHERP (calcium homeostasis endoplasmic reticulum protein)
- CLDN11 (claudin 11)
- CRISPLD2 (cysteine rich secretory protein LCCL domain containing 2)
- DDX23 (DEAD-box helicase 23)
- DECR2 (2,4-dienoyl-CoA reductase 2)
- DENND4C (DENN domain containing 4C)
- DHRS2 (dehydrogenase/reductase 2)
- DHX38 (DEAH-box helicase 38)
- DNAJB12 (DnaJ heat shock protein family (Hsp40) member B12)
- DNAJC16 (DnaJ heat shock protein family (Hsp40) member C16)
- DRP2 (dystrophin related protein 2)
- DUSP6 (dual specificity phosphatase 6)
- EDA (ectodysplasin A)
- FAF1 (Fas associated factor 1)
- FKBP8 (FKBP prolyl isomerase 8)
- FUT1 (fucosyltransferase 1 (H blood group))
- GBA1LP (glucosylceramidase beta 1 like, pseudogene)
- GFOD2 (Gfo/Idh/MocA-like oxidoreductase domain containing 2)
- GLI3 (GLI family zinc finger 3)
- GLRX3 (glutaredoxin 3)
- GREB1L (GREB1 like retinoic acid receptor coactivator)
- HPS1 (HPS1 biogenesis of lysosomal organelles complex 3 subunit 1)
- HTR4 (5-hydroxytryptamine receptor 4)
- HUWE1 (HECT, UBA and WWE domain containing E3 ubiquitin protein ligase 1)
- ID2 (inhibitor of DNA binding 2)
- IFIT2 (interferon induced protein with tetratricopeptide repeats 2)
- IFIT5 (interferon induced protein with tetratricopeptide repeats 5)
- IL13RA1 (interleukin 13 receptor subunit alpha 1)
- ITGA2B (integrin subunit alpha 2b)
- KIF3A (kinesin family member 3A)
- KIZ (kizuna centrosomal protein)
- LEMD3 (LEM domain containing 3)
- LRRN2 (leucine rich repeat neuronal 2)
- MACROH2A2 (macroH2A.2 histone)
- MAN1B1 (mannosidase alpha class 1B member 1)
- MBNL2 (muscleblind like splicing regulator 2)
- MED1 (mediator complex subunit 1)
- METTL2B (methyltransferase 2B, tRNA N3-cytidine)
- MXD4 (MAX dimerization protein 4)
- MYL10 (myosin light chain 10)
- NFKBIL1 (NFKB inhibitor like 1)
- NIPAL2 (NIPA like domain containing 2)
- NOTCH1 (notch receptor 1)
- NSUN5P1 (NSUN5 pseudogene 1)
- PAQR6 (progestin and adipoQ receptor family member 6)
- PCSK7 (proprotein convertase subtilisin/kexin type 7)
- PI4K2A (phosphatidylinositol 4-kinase type 2 alpha)
- PIGZ (phosphatidylinositol glycan anchor biosynthesis class Z (Gwada blood group))
- PIK3IP1 (phosphoinositide-3-kinase interacting protein 1)
- PKD1 (polycystin 1, transient receptor potential channel interacting)
- PLAAT2 (phospholipase A and acyltransferase 2)
- PLSCR3 (phospholipid scramblase 3)
- POGLUT2 (protein O-glucosyltransferase 2)
- PPIL2 (peptidylprolyl isomerase like 2)
- PSMD11 (proteasome 26S subunit, non-ATPase 11)
- PSMD5 (proteasome 26S subunit, non-ATPase 5)
- PTH1R (parathyroid hormone 1 receptor)
- PUS7L (pseudouridine synthase 7 like)
- QTRT1 (queuine tRNA-ribosyltransferase catalytic subunit 1)
- RECQL5 (RecQ like helicase 5)
- RNASE1 (ribonuclease A family member 1, pancreatic)
- RNF141 (ring finger protein 141)
- RRP12 (ribosomal RNA processing 12 homolog)
- RUNX3 (RUNX family transcription factor 3)
- RUSF1 (RUS family member 1)
- SLC1A4 (solute carrier family 1 member 4)
- SLC2A6 (solute carrier family 2 member 6)
- SPATA2 (spermatogenesis associated 2)
- SPN (sialophorin)
- SPRR1A (small proline rich protein 1A)
- SRC (SRC proto-oncogene, non-receptor tyrosine kinase)
- TCF3 (transcription factor 3)
- TMEM184B (transmembrane protein 184B)
- TMEM97 (transmembrane protein 97)
- TOM1L2 (target of myb1 like 2 membrane trafficking protein)
- TRIM58 (tripartite motif containing 58)
- TRMT2A (tRNA methyltransferase 2A)
- TSKU (tsukushi, small leucine rich proteoglycan)
- TSNAXIP1 (translin associated factor X interacting protein 1)
- TTC38 (tetratricopeptide repeat domain 38)
- VAV2 (vav guanine nucleotide exchange factor 2)
- VIPR1 (vasoactive intestinal peptide receptor 1)
- WDR91 (WD repeat domain 91)
- WNK1 (WNK lysine deficient protein kinase 1)
- ZFP36 (ZFP36 zinc finger CCCH-type)
- ZFX (zinc finger protein X-linked)
- ZGPAT (zinc finger CCCH-type and G-patch domain containing)
- ZNF609 (zinc finger protein 609)
- ZSCAN32 (zinc finger and SCAN domain containing 32)

Decreased expression (99):
- ABCG4 (ATP binding cassette subfamily G member 4)
- ADCYAP1 (adenylate cyclase activating polypeptide 1)
- ADORA3 (adenosine A3 receptor)
- ANKZF1 (ankyrin repeat and zinc finger peptidyl tRNA hydrolase 1)
- ANXA2P3 (annexin A2 pseudogene 3)
- AP1G2 (adaptor related protein complex 1 subunit gamma 2)
- AP4M1 (adaptor related protein complex 4 subunit mu 1)
- APEX2 (apurinic/apyrimidinic endodeoxyribonuclease 2)
- AUH (AU RNA binding methylglutaconyl-CoA hydratase)
- AXIN1 (axin 1)
- B4GALNT1 (beta-1,4-N-acetyl-galactosaminyltransferase 1)
- BATF3 (basic leucine zipper ATF-like transcription factor 3)
- CA5BP1 (carbonic anhydrase 5B pseudogene 1)
- CCNA1 (cyclin A1)
- CCNP (cyclin P)
- CDH18 (cadherin 18)
- CDKN1A (cyclin dependent kinase inhibitor 1A)
- CENPC (centromere protein C)
- CHN1 (chimerin 1)
- CHST2 (carbohydrate sulfotransferase 2)
- CRYBB2P1 (crystallin beta B2 pseudogene 1)
- DGCR11 (DiGeorge syndrome critical region gene 11)
- DMBT1 (deleted in malignant brain tumors 1)
- DYNC2H1 (dynein cytoplasmic 2 heavy chain 1)
- FCER1G (Fc epsilon receptor Ig)
- FGD6 (FYVE, RhoGEF and PH domain containing 6)
- GDF9 (growth differentiation factor 9)
- GNA14 (G protein subunit alpha 14)
- GP6 (glycoprotein VI platelet)
- GPR27 (G protein-coupled receptor 27)
- GRB7 (growth factor receptor bound protein 7)
- H3C8 (H3 clustered histone 8)
- HAND1 (heart and neural crest derivatives expressed 1)
- HDAC9 (histone deacetylase 9)
- HERC1 (HECT and RLD domain containing E3 ubiquitin protein ligase family member 1)
- HGSNAT (heparan-alpha-glucosaminide N-acetyltransferase)
- HOXC11 (homeobox C11)
- IGFLR1 (IGF like family receptor 1)
- KCNMB1 (potassium calcium-activated channel subfamily M regulatory beta subunit 1)
- KLHL25 (kelch like family member 25)
- KLHL28 (kelch like family member 28)
- KLHL3 (kelch like family member 3)
- KLK8 (kallikrein related peptidase 8)
- LINC00339 (long independently transcribed non-coding RNA 339)
- LOC730101 (uncharacterized LOC730101)
- LRRC15 (leucine rich repeat containing 15)
- LRRC8E (leucine rich repeat containing 8 VRAC subunit E)
- MBIP (MAP3K12 binding inhibitory protein 1)
- MED23 (mediator complex subunit 23)
- MINDY1 (MINDY lysine 48 deubiquitinase 1)
- MINDY3 (MINDY lysine 48 deubiquitinase 3)
- NAA50 (N-alpha-acetyltransferase 50, NatE catalytic subunit)
- NABP2 (nucleic acid binding protein 2)
- NELL2 (neural EGFL like 2)
- NPY (neuropeptide Y)
- OGFRL1 (opioid growth factor receptor like 1)
- OTUD3 (OTU deubiquitinase 3)
- OVOL1 (ovo like transcriptional repressor 1)
- PC (pyruvate carboxylase)
- PDCD1 (programmed cell death 1)
- PER3 (period circadian regulator 3)
- PGAP6 (post-GPI attachment to proteins 6)
- PGC (progastricsin)
- PLEKHO2 (pleckstrin homology domain containing O2)
- POLD4 (DNA polymerase delta 4, accessory subunit)
- POM121L2 (POM121 transmembrane nucleoporin like 2)
- PPRC1 (PPARG related coactivator 1)
- PRR16 (proline rich 16)
- PSMB10 (proteasome 20S subunit beta 10)
- PTBP2 (polypyrimidine tract binding protein 2)
- PTGFR (prostaglandin F receptor)
- RASL11B (RAS like family 11 member B)
- RPL23AP7 (ribosomal protein L23a pseudogene 7)
- S100A12 (S100 calcium binding protein A12)
- SETD1B (SET domain containing 1B, histone lysine methyltransferase)
- SHROOM2 (shroom family member 2)
- SIX1 (SIX homeobox 1)
- SLC29A3 (solute carrier family 29 member 3)
- SLC2A10 (solute carrier family 2 member 10)
- SLC35F6 (solute carrier family 35 member F6)
- SLC50A1 (solute carrier family 50 member 1)
- SPON2 (spondin 2)
- STRA6 (signaling receptor and transporter of retinol STRA6)
- SUPT3H (SPT3 homolog, SAGA and STAGA complex component)
- TARBP1 (tRNA guanosine 2 -O-methyltransferase TARBP1)
- TFAP4 (transcription factor AP-4)
- TG (thyroglobulin)
- TSEN2 (tRNA splicing endonuclease subunit 2)
- TWSG1 (twisted gastrulation BMP signaling modulator 1)
- UBE2NL (ubiquitin conjugating enzyme E2 N like (gene/pseudogene))
- UBXN8 (UBX domain protein 8)
- USP6 (ubiquitin specific peptidase 6)
- VWA1 (von Willebrand factor A domain containing 1)
- ZMAT5 (zinc finger matrin-type 5)
- ZNF408 (zinc finger protein 408)
- ZNF432 (zinc finger protein 432)
- ZNF557 (zinc finger protein 557)
- ZNF671 (zinc finger protein 671)
- ZNF83 (zinc finger protein 83)

Gene list: estradiol-665
